Gene set: Remodelling Temporally Deregulated Neurogenesis GSE98289 1
Species: Homo sapiens
Database: Enrichr library RNAseq Automatic GEO Signatures Human
Study: GSE98289
Set type: genes differentially expressed between conditions of a GEO RNA-seq study

Up-regulated or higher (250):
GTF2H2B, RANP4, RPL32P3, NOTCH2, RP11-347C12.1, CPNE8, ARHGAP10, GATD3, TBC1D3K, NDFIP2, LYPD6B, TCEA3, SIPA1L1, SLC33A1, FHIT, MUSTN1, CD99L2, EXOG, SYAP1, TSPYL5, WWP1, IQSEC2, CA5B, MAPK10, TUBBP5,
PABIR2, CCDC80, FIGN, KCP, CRYZP1, ZFYVE16, DDR2, FAM149B1, ARRDC4, CAT, VWDE, SPATA7, BTN2A2, TTC13, CLOCK, MTMR11, C18orf54, CTBS, MAGT1, HMCN1, CPSF1P1, PPP1R3D, MAP2, GPR137C, DYNC2I1,
YY2, XDH, DCAF16, PTPRM, CCDC160, HMGCLL1, RBM11, ZDHHC21, ZNF391, RP11-206L10.2, NCOA7, RPS6KA5, LIX1, KLRA1P, PIK3C2A, MRTFB, IGF1, CRISPLD1, SRGAP1, LOC102724560, ADAMTS6, NDFIP1, PCDHGC5, COLEC12, RP11-100G15.7,
RNF217, PIGZ, FNIP1, RP11-274B21.2, ITGA8, RP11-159J3.1, HACD4, SLFN5, ZNF714, TYW3, HSD17B7P2, DLC1, BMP7, WLS, ABCC6, KIAA1755, PON2, ADD3, MFN1, TTC6, GLT8D2, SMARCA1, ZNF655, STAG3, HLA-DRB1,
PCDHGA7, BAGE2, UNC80, IKZF2, AC024937.6, RIMKLB, MYO15B, CTD-2561J22.2, ACRBP, ZMAT1, MARCHF1, AC010980.2, SCAI, SETD7, NDUFC2-KCTD14, RP11-529K1.3, PUS7L, MROH6, CES3, CYP1B1, TMEM106B, CRYZ, NPIPB11, PXK, MYOF,
ZNF608, SEC22B, MOSPD2, RPL9, ACAP2, ZNRF2, CDON, TBC1D10C, NSFP1, NBPF19, SLC15A2, GXYLT2, TARBP1, EVC, RP11-603J24.9, TANC1, GTF2IP20, NCOA1, PADI2, PABPC4L, TBC1D32, N4BP2L2, ZNF587, ARL4A, TRPM7,
BLTP1, NABP1, LINC02693, PDXDC2P, NPIPB9, CLDN18, AHNAK, RNASEH1P1, SMG1P6, GCC2, CNTNAP3, STEAP2, COL4A6, SNX19, ENTPD4, TRAM1, CHRDL1, RASSF6, IQCH, GSTT1, SSPOP, SEMA3C, RP11-313J2.1, ERMP1, CARMIL1,
FREM1, SZT2, KLF8, ALG13, SGK2, COL4A5, NPIPB15, ADGRV1, ZNF25, ZSCAN23, DZIP1L, SGPP1, CCDC144NL, TTN, AKAP9, USP45, ZSCAN30, PPIL3, RP11-1277A3.2, STRCP1, GTF2H2C, FAM157A, FBP2, RP11-166B2.1, DTWD2,
DNAJC10, CAPS2, NUCB2, RAB11FIP2, PCLO, ZNF705EP, LPP, ZNF37A, AC005517.3, FPGT-TNNI3K, CAPN7, TMEM165, ZNF558, PRSS23, RP11-291L22.9, UFL1, CTBP2P8, SULT1C2, MBNL3, COL11A1, NPHP3, DYNLT3, CTD-2192J16.17, EPSTI1, ATF7IP2,
ZNF248, SAMD4A, RSPH3, PWWP3B, BIRC2, SLCO1A2, FAM199X, SNX16, CTD-2583A14.11, TPD52L1, PI4KAP1, DMXL2, TAB3, CTSF, ZNF717, ZNF514, PLCB4, LEPR, TAF9B, SSBP2, PROS1, PGM3, XIAP, STYX, CCDC32

Down-regulated or lower (250):
ITGB1P1, PALD1, ATP1A3, RUVBL2, DTX1, NEFH, NAAA, MIF, SLC1A2, TCF15, RNF44, WDR74, PAFAH1B3, ANOS2P, PRPF6, TPI1, CKB, MANEAL, CDH13, DOC2A, NLGN4Y, PFKFB4, ZNF511, SLC15A4, AATF,
B4GALNT4, UTY, ACOT7, WASH3P, DDX41, OTUD7A, TNIP1, RAB3A, MFSD2A, CPNE1, SIK1, HNRNPAB, TFAP4, EFNA3, FZD10, CCAR2, CHST8, SEMA4B, CHRNA4, BNIP3P1, EIF1AY, TXLNGY, PDZD4, MAST1, THOC3,
RSU1, UBE2SP2, SEMA6B, PDRG1, WRNIP1, TOP1MT, PFKFB3, HK2, HSP90AA1, TCP1, IDH1, MXRA8, FAM241B, PCSK9, ALKBH5, RUMY3, RAB20, SDC1, KIF5A, SAP30, MTFP1, NKAIN1, PRKY, LDHAP7, TBL1Y,
DPP7, TMEM158, RCN1P2, MTHFD1L, ECEL1, IRX2-DT, POLD1, MTA2, FGF19, RPL9P8, CARM1, PTX3, ALYREF, TOX2, LDHAP4, WRAP53, RPS4Y1, CH507-9B2.3, SPAG5, PNMA6A, SPEG, EHMT2, SNURF, ING1, C12orf57,
HNRNPL, HMGB3, OGFR, BMS1, IMP4, PRPF31, ZNF74, PLIN2, PSMC3, PTPRN, CACNA2D2, HTATSF1, AC005363.9, DNAJB6, RCC2, XRCC6, ZFY, ANKRD37, NPTXR, LSG1, PCDHB18P, NAA38, ABHD17C, PAF1, PA2G4,
DNAJA1, NYAP1, RP4-706A16.3, AC241585.1, IRX1, DPYSL4, ALDOC, MTLN, DUSP9, NASP, SEPTIN5, EFHD2, PIAS4, GBX2, ZNF730, SART1, UBE2O, DBNDD2, AGAP2, IRX2, IK, UBTF, RIMBP2, CRIP2, TFRC,
KIF22, GRM8, SAMD1, CHN1, HDHD5, CDHR1, CACNG7, PATJ, PRMT1, AJAP1, PODXL2, NSG1, WDR54, U2AF2, BNIP3, RBM8A, GLT1D1, TSR1, U2AF1, DDX3Y, TMEM145, ITPRIP, TSPAN4, TLE5, SLITRK4,
MT1X, JPH3, GLDC, TMEM151B, COL6A1, SHANK3, EIF4H, PRPF4, CH507-9B2.5, TRIM28, SYT1, DNAJB1, KDM2B, TUBB3, RBM38, IFTAP, CRMP1, ADM, KCNH2, SLCO4A1, TEAD4, BHLHE40, PRPF19, TTC39C, TMSB4Y,
RP11-576C2.1, CCT5, KANSL2, DKC1, MAP2K3, ITPK1, MASTL, PLEKHG5, CPNE7, ESPN, MAP4K4, MRPL23, LMNB1, EIF4A3, HTRA3, RP11-497H16.5, MMP17, RASA3, SNRPC, RPL36AP15, HRH3, STIP1, KRI1, DIRAS1, FZD9,
DHX37, FBL, SLC16A3, RPS26, GAL, TSPAN9, CCDC77, VOPP1, PHRF1, TLE3, ARHGEF25, CBS, BCL3, PDE4C, AHSA1, ZNF428, HEY2, PPP1R14A, PKM, SRRM3, KCNQ2, SMPD4, GDAP1L1, USP9Y, KIF26A
